Organism: Homo sapiens
Source: Enrichr library RNAseq Automatic GEO Signatures Human
Set type: genes differentially expressed between conditions of a GEO RNA-seq study

Up-regulated or higher (250):
RUBCNL, PSD3, NREP, GNB4, IER2, SYT17, CGN, PIK3CD, FSD2, EBI3, ID2, PLEKHA4, VPREB1, NLRP3, IPCEF1, HLA-DMB, GSTO1, DLG4, LSR, IRF7, ISG20, ACHE, MYBPC2, TNF, CORO2B,
RAB13, THBS3, USP18, LGALS9, TREML2, BACH2, STAT2, QPRT, TNFRSF10D, C2CD4A, GFOD1, TRIP6, CORO1C, CIC, STAT5A, DNAJC22, GNG2, CCL3L3, RNF19B, LSP1, PTTG1IP, CHD2, B3GNT7, RNPEP, BCL2A1,
TRAF1, ARHGEF3, CORO1B, CD83, ABCA1, EVI2B, BIRC3, TSPAN14, CARMIL3, OSBPL10, ANK3, NRGN, SAMD9L, ZBTB10, C12orf57, GORASP1, TNFSF9, SP110, KLHL14, LGR6, CXCL10, CAMSAP2, SAV1, PTGER4, PARP14,
RP11-298I3.5, ZFP36, SPN, EIF2AK2, CNN2, ANXA6, LGALS1, TAOK1, AC004057.1, ZFP36L1, RIGI, FCGR2B, SPMIP7, TRIM14, EPSTI1, BCL9L, MAN2C1, GPR68, TESC, HERC1, TNFAIP2, NFKBIA, OAS2, IRF4, ANXA4,
IRF9, IL4I1, WDFY4, CD72, QPCT, MILR1, MX1, IFIT3, GRN, CD27, UBALD2, ABI2, PBXIP1, HGSNAT, CLIP2, CTDSP2, CTNND1, ITGB1, SETD1B, LAT2, SIRPA, TBC1D9, IFIT2, CYRIA, CXCR5,
RGS13, OAS3, LUZP1, CSRNP1, CRTAP, TIPE2, ZNF692, LTA, SLC23A2, PSAP, DUSP2, IKZF1, RSAD2, HSPA1A, MT2A, AMPD3, IKZF2, HVCN1, IGLV6-57, AIF1, SPRED2, CMPK2, NFKB2, TFEB, HSPB1,
GDF11, NF1, PCDHGC3, LGALS3BP, PLEK, KLHL5, E2F7, INKA1, DTX3L, EVI2A, EHD1, DDX60, ALOX15, RCSD1, HLA-B, PKIG, B3GNT5, MAPK10, CYBB, ICAM1, ABRACL, EDEM1, PPFIBP1, TRIP10, JADE2,
KANK2, ADAM19, LAMP3, NQO1, WASF1, IFI6, FSCN1, SRC, TNFRSF14, DRC10, PARP9, SCIMP, BFSP2, ARMH1, SPR, PLSCR1, HDAC5, CD70, GCNT2, IGKV2D-30, ID3, ZNF609, APBB1IP, ERO1B, CD40,
GPX1, CD59, IFI35, PLXNA1, ISG15, CDKN1A, NFKBID, IFIT5, ALDH2, BST2, SLC2A6, DUSP22, STAT1, CYTH4, GADD45B, ITGB7, USP40, IFIT1, S100A11, MTCL2, CSF2RB, EHBP1L1, DIP2C, RGS16, PPP1R15A,
IKZF3, H3P6, CFLAR, IFI44L, XAF1, OAS1, BMF, IQGAP3, IFI44, CD1C, ST7L, ATOSB, CTNNA1, CD33, GMFG, ST8SIA5, MYO1G, HERC6, CCL4L2, RNF144B, CYB561A3, TRIB1, TNFRSF10B, MYH9, FERMT3

Down-regulated or lower (250):
ABHD14A-ACY1, ABHD6, ABLIM1, AC129492.1, AC243687.1, ACSL4, ADGRG5, ADSS2, AK6, ALKBH2, AMIGO3, ARB2A, ARHGAP17, AS3MT, ASPH, ATP13A4, ATP1A3, BANK1, BCDIN3D, BLNK, BPNT1, BRD7, C21orf91, C9orf40, C9orf78,
CARNMT1, CCDC102A, CCDC69, CCNE1, CD38, CD53, CD81, CDCA7, CELSR2, CEMP1, CENPV, CFAP97, CHCHD7, CHLSN, CMTM3, COCH, COMMD8, CORO7, CTSS, CTXN1, DCAF17, DCPS, DENND11, DENND1B, DENND2D,
DFFB, DLAT, DMWD, DNA2, DNAAF2, DNAJC10, DOK3, DPF3, DRC9, DTX4, EEF1E1, EGLN1, EID1, ELL3, EML6, EPB41L5, EPM2A, ERGIC1, ESPNL, ETS1, EVL, EXOC6, EXT1, FAIM, FAM107B,
FAM81A, FCRL1, FDXACB1, FJX1, FKBP11, GABPA, GAS7, GATM, GCNT1, GDAP1, GEMIN8, GET1, GLS, GPER1, GRAMD4, GREB1, GRK5, GTF2A1, GTF2H3, GTF3C6, HDHD5, HLTF, HMCES, HMGCS1, HMGN1,
IDI1, IL4R, IPMK, IRF2, IRF2BP2, ITPK1, KCNN3, KLHL27, KRR1, L2HGDH, LPIN1, LPP, LRRIQ3, LTB, LYPLA1, LYRM1, LYRM7, MAGEF1, MAP3K7CL, MAP9, MAPKAPK2, MAST1, MCUB, ME2, MIA2,
MRPL3, MRPS31, MRPS35, MSL3, MVP, MZT1, NAE1, NAPSB, NASP, NDFIP2, NEIL1, NIPSNAP1, NPM3, NSMCE1, NUGGC, NUP160, OAZ2, OMA1, OSBPL11, PACS2, PAK1IP1, PAQR3, PBK, PCID2, PCMTD2,
PDIA4, PDLIM1, PDZRN3, PEX2, PFDN4, PGM1, PHF5A, PITPNC1, PLA2G12A, PLEKHA2, PLGRKT, PMS2P1, PODXL, POLR3G, POU2F2, PPIG, PPP2R3C, PRDM15, PSAT1, PTAFR, PTPN6, PTPRCAP, PVRIG, PYROXD1, RAB30,
RAD17, RASGRP3, RBBP8, RCN2, RFC3, RFK, RLIG1, RNF144A, RP11-175P19.2, RP11-96O20.4, RPL22L1, RSL24D1, RUMY1, RUMY2, RUMY3, RUMY4, SASH3, SAXO6, SEC11C, SEMA4A, SENP3-EIF4A1, SERF1B, SHLD2, SIAH2, SLC19A1,
SLC1A1, SLC25A10, SLC25A40, SLCO4A1, SMARCAL1, SMIM14, SMYD2, SPIN4, SPOPL, SRBD1, SRD5A3, SSBP4, SSX2IP, STAU2, STK38L, STX3, SUCLG2, SUPV3L1, SYPL1, SYS1, TATDN1, TERT, TFAM, THEM4, TIPIN,
TMED7-TICAM2, TMEM209, TMEM237, TMEM87B, TMX3, TRAM2, TRIM65, TRMT10C, TRUB1, TSEN15, TSLIG3B, TUBA1A, TXNDC9, UBE2J1, UBXN2A, UCHL5, USP7, VASN, VAT1, WDR3, WWC3, YEATS4, ZBTB12, ZDHHC8, ZFTA

Gene set: Analysis Co-Treatment Gsk126 Pomalidomide GSE147320 1
Study: GSE147320
